# GSE124774 LPS+IFNy Mm BMDMs-Macrophages

Organism: Homo sapiens
Source: Enrichr library Diabetes Perturbations GEO 2022
Set type: genes differentially expressed in disease samples or models against controls
Resource: https://appyters.maayanlab.cloud/#/Gene_Expression_T2D_Signatures

Down-regulated or lower (199):
ABTB2 ACOD1 ADAMTS4 ADORA2A ADORA2B ANGPT1 ARG2 ARID5A ARMCX6 ASAP3 ASPRV1 ATP13A4 BATF BATF2 BCL2L14 BTLA CACNB2 CASP12 CCL22 CCL5 CCL8 CCND2 CCR7 CCRL2 CD200
CD247 CD274 CD38 CD40 CD69 CD86 CH25H CHRNA5 CISH CLEC4E CLIC5 CMPK2 CNN3 CP CSF3 CST7 CXCL10 CXCL11 CXCL3 CXCL9 DMTN DNASE1L3 DUSP2 EDN1 ENPP2
ENPP4 EPB41L4B F2R FAM3B FAS FBN1 FCRLB FGL2 FLRT3 FPR1 FPR2 FSCN1 FST FZD1 GBP2 GBP3 GBP4 GBP5 GBP6 GBP7 GEM GFI1 GFRA1 GJA1 GJA4
GLIPR2 GPR18 GPR33 GPR84 GSTT4 HCAR2 HDC HEATR9 HOPX HTRA4 IDO1 IDO2 IER3 IFIT1 IFIT2 IL10 IL12A IL12B IL12RB1 IL15RA IL19 IL1A IL1B IL1RAPL2 IL1RN
IL23R IL27 IL2RA IL33 IL34 IL4I1 IL6 ILDR1 INHBA ISG15 ISG20 ITGB8 KALRN KCNA3 KCNH4 KIF1A KLRK1 KYNU LAD1 LCK LCN2 LHX2 LIPG LPAR1 LRRC4
LTA LY75 MAB21L3 MACC1 MISP MMP13 MMP14 MMP25 MX1 MX2 MXD1 NOS2 NR4A3 NRG1 NT5C1A NUDT17 NUPR1 NYAP2 OLR1 PDCD1LG2 PDE4B PDGFRL PLA1A PLEKHA4 PROCR
PTGES PTGS2 PTX3 RASGRP1 RSAD2 S100A8 SCHIP1 SCIMP SELE SELL SELP SEMA7A SERPINB2 SERPINE1 SERPING1 SHISA3 SLAMF1 SLC6A4 SLC7A2 SLCO3A1 SOCS1 SOCS3 SPATS2L SPSB1 SPTA1
SRC STEAP4 SYTL3 TARM1 THBS4 TIMD4 TIMP1 TMIGD1 TNC TNFAIP3 TNFSF10 TNFSF15 TNFSF4 TNN TPBG TRAF1 UNC93A UPP1 USP18 VCAM1 VCAN VDR VGF ZFHX4

Study: GSE124774
